Organism: Homo sapiens
Source: Enrichr library RNAseq Automatic GEO Signatures Human
Set type: genes differentially expressed between conditions of a GEO RNA-seq study

Up-regulated or higher (250):
SH3TC1, ELL2, TATDN2P2, MRPS18AP1, HS6ST1, SHANK3, MCM5, PTHLH, AAMP, DRGX, FOSL2, RIMS4, RNF138P1, KIF26A, RSU1P2, PPARD, GFER, KLF6, LSM11, ZFPM1, H2AC13, SLC7A5, ERRFI1, LIPT1P1, RHOU,
H4C14, PHETA1, GFRA2, AC073069.2, H2BC17, KEAP1, FOS, GREM1, OPRD1, AC254952.1, CXXC5, GMEB2, PER1, TBC1D10A, DEGS2, SIAE, DUSP4, RP11-687F6.4, CHST8, DKK1, SLC6A6, PLEKHO1, SLCO4A1, RP11-989E6.13, TRAF2,
CSRNP1, TRMT61A, ADCYAP1R1, RP5-837I24.1, KLHDC8A, EVA1A, COL4A2, PGBD5, TRAF1, AL034550.1, KLHL18, ANOS1, H2BC11, BEND3, AC010970.2, ATG101, THBS1, SACK1G, RP11-456P18.2, PDLIM4, NCS1, RIIAD1, GATA4, ARL2-SNX15, H3C2,
ARRDC2, KCTD12, FLNA, MYH9, TXNRD3, LMNA, RP11-12A20.4, ZSWIM6, C19orf48P, RORB, F2, PPRC1, TGFB1I1, BYSL, TACC1, RP11-1H15.1, CNN2, CHST3, RHOBTB2, DAB2IP, COL4A1, LIF, DUSP5, CBX2, NT5C1A,
HSPE1-MOB4, TJP2, ID4, GFOD1, H4C11, H3C4, TGFBR2, H2BP2, SH2B3, RP11-29H23.7, IGHVII-30-43, BDKRB2, TFPI2, AC136612.1, CHMP1A, LRRC4, PLXNA1, DNAJB5, RP11-1415C14.3, GPR75-ASB3, TIPARP, SSTR2, PPP1R15A, NUAK1, BICD2,
H2BC26, PTGDR2, ZYX, CH507-42P11.8, HR, WDR1, ADAMTS1, RP11-668G10.2, LMO4, E2F1, PMEPA1, KBTBD8, SERPINE1, RPL7P49, RP11-1280N14.3, ARID3A, TAS2R20, VCL, RP11-602M11.4, NFKBIE, H3C7, SRF, DAPK3, CPNE8, RRP1,
AC104534.3, SYNJ2, SLC25A25, GAREM1, H2AC12, H4C15, ADGRE5, HMOX1, ADRA2A, NIBAN2, H2BC21, RNF212B, EGR3, LYPD1, SEMA7A, FBLIM1, PFKFB3, FAAP100, USB1, GPRIN1, H2BC3, KCNK3, PEG10, H2BC9, CBX4,
RP11-228M15.1, DOK4, MLLT1, BAHD1, TPST2, ISY1-RAB43, CH17-431G21.1, LRRC74BNL, MTRNR2L11, AKAP5, KCNK5, AL358113.1, TNFSF12-TNFSF13, ORC1, OTOA, H2BC12, TNFRSF12A, FHL2, H2BC13, CNOT12, GPR141, PXDC1, SPSB1, RPL13P4, AC002398.9,
NBPF25P, SRC, SAMD11, LONRF2, PKD1P1, SPATA2L, TAS2R31, FLNC, TENT5A, NAB2, AC073109.2, CH507-9B2.5, RP11-365D9.1, NCLN, MARK3P3, DPPA3P1, ADRM1, PLBD2, H3C10, NR4A1, PRKG1, RPL24P4, HLX, AL513412.1, RP11-831H9.11,
RP11-98J23.1, ENC1, HIVEP3, BTBD6, GLP1R, SENP3-EIF4A1, RP11-400G3.5, ARC, ADAMTS2, ANKRD1, SMIM1, MAPRE1P1, VARS1, ARHGEF40, H4C1, FHL3, IGFBP3, URB2, KLF5, FOSB, NR4A3, MICOS10-NBL1, BCKDHA, AMER1, NME1-NME2

Down-regulated or lower (250):
GTF2H2B, STRADB, RGS8, RASSF7, FAM43A, RARB, ZSCAN23, RASGEF1A, C12orf76, SLC35F1, MT-CO3, HNRNPH3, RP11-111F5.2, SCHIP1, MAP2K6, HOXD8, DUSP19, RP11-295K3.1, GNL3LP1, ZHX1-C8orf76, ZNF883, MEIS1, OMD, DNASE1L1, CSRP2,
SCRN3, BASP1, NREP, HOXD9, PXK, RP11-157L3.11, SHFL, RP11-106M3.2, AP3S1, ETV1, GRIP1, CEP19, LRATD1, TCEAL8, ABCA11P, NEFL, OGN, ADD3, SORL1, RP11-512M8.5, HOXC9, FBXO16, FOXC1, PRKAR2B, ANKRD30BL,
CAMK2N1, IKZF2, ASIC4, ULK4P2, GBA1LP, MAGEB3, RIMBP3, SLITRK4, MSH5-SAPCD1, LGALS3, AC009299.4, PRKCH, CDIN1, MID1, FOXP1, KBTBD3, POLR1D, CD226, BBS2, CYP4F30P, TP53TG3D, RP11-460N20.4, TSPAN7, PDZRN3, APOLD1,
WDSUB1, EPHB1, RP13-15M17.1, OCIAD1, ANKZF1, CDC42EP3, CFD, KAT14, CCBE1, SMIM11, ERI1, MT-ATP6, SNX6P1, FAM156B, ANKEF1, NPY6RP, RP11-3J10.7, RAB5A, AKAP3, DYNLT2B, GALM, LMNTD2, AC241377.1, CLEC4F, SNHG28,
MXI1, TMC5, MBD2, ZKSCAN2, AL008723.1, ARRDC3, C5orf34, MYOZ1, SLC25A27, THUMPD3, USP43, RP11-368J21.3, ANKRD34A, RP11-526D8.7, GARIN2, UBE2V1, TNFSF13, SNCAIP, NIPSNAP3B, STON1, MGAT4A, CTSK, UBE2V2P2, KIAA1217, ARSL,
TLK2P1, CTD-2207O23.12, NPTX1, MT-CO2, SERPING1, DPH5, IZUMO4, RP11-404K5.2, RASL11B, STIMATE-MUSTN1, CYP26A1, ZNF181, CNNM2, ABTB2, NPIPB6, IDNK, ANGPTL4, RP11-166B2.1, NIPAL1, TMT1AP1, POU2AF3, PARP9, SMG1P2, TEX19, SCN2B,
KIAA0319, DUSP6, SLC22A8, SNAI1, ZBED5, DRC5, FBXO25, SLC35D3, LAMA4, CTC-435M10.3, PDK4, AC254944.1, GPR85, POTEM, WSCD2, GALNT12, CD180, CYP26B1, NEIL1, SULT1C4, LRRC37A6P, EHHADH, NCALD, FMOD, SLC16A14,
ABCA1, GTPBP3, AP3M2, TRAM1L1, RNF103-CHMP3, BTG2, TIGD7, NFIA, EPHB3, AMACR, BMS1P12, CMKLR1, GPAM, GNG2, TRIM69, RNF32, ANKRD20A3P, TMEM81, ABCG1, PKP2, ARL2BP, CXXC4, HHLA2, AGPAT4, MYOT,
PRDM6, BTN3A3, PBX1, INSIG1, MAB21L2, RP11-561N12.2, SRGAP2C, PPP1R3B, TXK, DIXDC1, ATP5PDP3, HNF4G, HUNK, MARCKS, ELAC1, SERF1A, VLDLR, SHROOM2, OTUD1, BTN3A2, FGF11, LMO3, BDH2, TMEM74, DHRS3,
CNGA1, CRIPT, AFAP1L2, CYTL1, SULT1A4, MET, TTC9, YPEL2, GALNT4, ZNF177, TGIF2-RAB5IF, ADAM30, HOXD10, RGS16, RP11-159D12.5, BBS4, GDE1, RASSF3, AUH, ZNF229, ATP13A4, TMEM50B, AKR7A3, THBS4, CNOT7P2

Gene list: Circrna Analysis Depolarized Neuroblastoma GSE139010 1
Study: GSE139010
